# CPC006 PC3 24H-ingenol 3, 20-dibenzoate-10.0

Organism: Homo sapiens
Source: Enrichr library LINCS L1000 Chem Pert
Set type: genes differentially expressed after treatment with a drug or compound
Resource: https://clue.io/

Up-regulated or higher (160):
ABHD2, ABI2, ABI3BP, ACTG1, ADAMTS8, ADH5, AGO2, AHNAK, AIRIM, AKR1C2, AKR1C3, AKT1, ALDH3A2, ANKRD26, AP2S1, AP3D1, APEH, APOE, AQP1, AREG, ARHGAP19, ARHGAP22, ARHGAP28, ARHGEF3, ARID5B,
ASAP2, ASCL3, ASMTL, ASRGL1, ATF1, ATF2, ATG9A, ATP1A1, ATP2C1, ATP5F1D, ATP6V1E1, ATXN10, ATXN2L, BCKDK, BCL10, BCR, BEX4, BICD2, C1QB, C5, CA4, CALM1, CAPN10, CAV1, CAV2,
CCDC106, CCHCR1, CCL5, CCND1, CCND2, CD164, CD300A, CDC25B, CDC40, CDHR1, CENPS, CEP83, CERS4, CGREF1, CHMP1B, CLCNKB, CLDN7, CLN8, CNPPD1, CNPY2, CNTN1, CORIN, CRADD, CRY2, CYP2R1,
DBH, DCAF11, DCTD, DENR, DHRS7, DIPK2B, DKK3, DNAI2, DNMT3L, DPP3, DPT, DST, DTL, DTWD1, DUSP22, EHD1, EHMT1, EI24, EIF1AX, EIF3M, EMC7, EMSY, EPB41L2, EPB41L3, ERLIN1,
ESM1, FAM135A, FOXI1, FSTL3, FTSJ1, FZD3, GATA1, GCLC, GNL3L, GPR37, GRK6, GTF2H2B, HDAC6, HLF, HNRNPH3, HOXA11, IDH2, INTS3, JPT2, KIRREL1, KRT5, LAMA2, LAMB4, LDB3, LONP2,
MAGEB2, MAGED2, MAGOHB, MTERF3, NOP14-AS1, NOS3, NOSIP, NPHP4, NUP62, NVL, OR2B2, PHKB, PPFIBP1, PPIL2, PRPF18, PSIP1, PUDP, RAD50, RAD51C, RAP1GAP, RHPN1-AS1, RSU1, SLC5A6, SMARCA4, SNCA,
SYK, TAF1A, TALDO1, TANC2, TP53, TRAM2, TRAPPC3, UBE2C, VAV3, VPS26C

Down-regulated or lower (37):
ELAVL4, CPOX, CES3, AGRN, MAPKAPK2, LRRC41, PTPRF, TEF, CD86, HSPG2, CYP1A1, TMEM242, C6orf47, STAT5B, ASAP3, NRSN2, GFI1B, ACTB, DICER1, NRCAM, PRKG1, CDC16, CR2, CD24, ARFIP1,
NAV2, BUB1, AMZ2, PRDM2, ADAM5, PTPRC, CDK7, TRAPPC6A, ATP7A, NRAS, ATXN2, NPAS2
